CPC009 A549 6H-BRD-K17023947-10.0
Homo sapiens, Enrichr library LINCS L1000 Chem Pert

Set type: genes differentially expressed after treatment with a drug or compound
Resource: https://clue.io/

Up-regulated or higher (48):
- KAT8 (lysine acetyltransferase 8)
- ADD3 (adducin 3)
- CD33 (CD33 molecule)
- MAIP1 (matrix AAA peptidase interacting protein 1)
- CPNE6 (copine 6)
- ACTL7A (actin like 7A)
- AGL (amylo-alpha-1,6-glucosidase and 4-alpha-glucanotransferase)
- HDGFL3 (HDGF like 3)
- JUN (Jun proto-oncogene, AP-1 transcription factor subunit)
- FASTKD2 (FASTK mitochondrial RNA regulator 2)
- COL4A3 (collagen type IV alpha 3 chain)
- ADH5 (alcohol dehydrogenase 5 (class III), chi polypeptide)
- ASMT (acetylserotonin O-methyltransferase)
- SNCA (synuclein alpha)
- TIPARP (TCDD inducible poly(ADP-ribose) polymerase)
- GOLGB1 (golgin B1)
- PROS1 (protein S)
- CYB561 (cytochrome b561)
- PPP1R12B (protein phosphatase 1 regulatory subunit 12B)
- CENPN (centromere protein N)
- TRIM13 (tripartite motif containing 13)
- ALMS1 (ALMS1 centrosome and basal body associated protein)
- ZNHIT2 (zinc finger HIT-type containing 2)
- CASP10 (caspase 10)
- DYRK1B (dual specificity tyrosine phosphorylation regulated kinase 1B)
- IFNA2 (interferon alpha 2)
- ASRGL1 (asparaginase and isoaspartyl peptidase 1)
- ALDH7A1 (aldehyde dehydrogenase 7 family member A1)
- APEH (acylaminoacyl-peptide hydrolase)
- ZNF783 (zinc finger protein 783)
- CYP3A43 (cytochrome P450 family 3 subfamily A member 43)
- CHRNG (cholinergic receptor nicotinic gamma subunit)
- FPGS (folylpolyglutamate synthase)
- CHD3 (chromodomain helicase DNA binding protein 3)
- GRID2 (glutamate ionotropic receptor delta type subunit 2)
- BRCA2 (BRCA2 DNA repair associated)
- CREB1 (cAMP responsive element binding protein 1)
- ADAM23 (ADAM metallopeptidase domain 23)
- ASAP3 (ArfGAP with SH3 domain, ankyrin repeat and PH domain 3)
- BTF3P11 (basic transcription factor 3 pseudogene 11)
- NQO2 (N-ribosyldihydronicotinamide:quinone dehydrogenase 2)
- TAF6 (TATA-box binding protein associated factor 6)
- NOS3 (nitric oxide synthase 3)
- AKAP13 (A-kinase anchoring protein 13)
- ABCA6 (ATP binding cassette subfamily A member 6)
- C2CD5 (C2 calcium dependent domain containing 5)
- DSP (desmoplakin)
- ASGR2 (asialoglycoprotein receptor 2)

Down-regulated or lower (19):
- CCND3 (cyclin D3)
- HAVCR1 (hepatitis A virus cellular receptor 1)
- HLTF (helicase like transcription factor)
- PVR (PVR cell adhesion molecule)
- HLF (HLF transcription factor, PAR bZIP family member)
- PLK1 (polo like kinase 1)
- OAT (ornithine aminotransferase)
- ARHGDIA (Rho GDP dissociation inhibitor alpha)
- IL13RA1 (interleukin 13 receptor subunit alpha 1)
- DTNA (dystrobrevin alpha)
- TJAP1 (tight junction associated protein 1)
- DNASE1L1 (deoxyribonuclease 1 like 1)
- MYO1F (myosin IF)
- CREB3L1 (cAMP responsive element binding protein 3 like 1)
- CCL18 (C-C motif chemokine ligand 18)
- LILRB3 (leukocyte immunoglobulin like receptor B3)
- NR2E3 (nuclear receptor subfamily 2 group E member 3)
- CAB39 (calcium binding protein 39)
- FCER1G (Fc epsilon receptor Ig)
